Organism: Homo sapiens
Source: Enrichr library LINCS L1000 Chem Pert
Set type: genes differentially expressed after treatment with a drug or compound
Resource: https://clue.io/

Up-regulated or higher (72):
A2M, ABAT, ACKR4, AKR1C1, AKR1C2, AMDHD2, ASPM, ASPN, BST2, C14orf132, CAMK2N1, CD44, CD9, CEBPD, CEBPZ, CHN1, CNPY3, COL3A1, COL4A5, COL4A6, CPS1, CRABP2, CTSK, CXADR, CYP4B1,
DEPP1, ECH1, EGFL6, EMP2, ESR1, FBLN1, FBN2, GPER1, GRN, IFI27, IFI6, IFIT1, IGFBP2, IGL, IRF9, ISG15, KRT13, LDOC1, LIMCH1, LTA4H, MDK, MFAP2, MGP, MMP13, MPDZ,
N4BP2L1, PAPSS2, PBX1, PCDH17, PSMB9, PXDN, RARRES2, SALL2, SDS, SERPINF1, SNN, SPON1, STON1, TBC1D8, TCEA2, TMT1A, TNFSF10, TRIM2, UCP2, USP6NL, XIST, ZNF395

Down-regulated or lower (83):
- ADAM12 (ADAM metallopeptidase domain 12)
- AK4 (adenylate kinase 4)
- AMD1 (adenosylmethionine decarboxylase 1)
- ANPEP (alanyl aminopeptidase, membrane)
- ARF4 (ARF GTPase 4)
- ASNS (asparagine synthetase (glutamine-hydrolyzing))
- ATP5MC1 (ATP synthase membrane subunit c locus 1)
- AZGP1 (alpha-2-glycoprotein 1, zinc-binding)
- BNIP3 (BCL2 interacting protein 3)
- C6orf62 (chromosome 6 open reading frame 62)
- CD59 (CD59 molecule (CD59 blood group))
- CHORDC1 (cysteine and histidine rich domain containing 1)
- CLIC4 (CLIC family member 4)
- CXCL8 (C-X-C motif chemokine ligand 8)
- CYTL1 (cytokine like 1)
- DAB2 (DAB adaptor protein 2)
- DHCR7 (7-dehydrocholesterol reductase)
- DKK1 (dickkopf Wnt signaling pathway inhibitor 1)
- DLC1 (DLC1 Rho GTPase activating protein)
- DPYSL3 (dihydropyrimidinase like 3)
- EGF (epidermal growth factor)
- EIF1AX (eukaryotic translation initiation factor 1A X-linked)
- EIF5 (eukaryotic translation initiation factor 5)
- ENC1 (ectodermal-neural cortex 1)
- F2RL1 (F2R like trypsin receptor 1)
- FERMT2 (FERM domain containing kindlin 2)
- FKBP11 (FKBP prolyl isomerase 11)
- FKBP14 (FKBP prolyl isomerase 14)
- FLNA (filamin A)
- FOSL1 (FOS like 1, AP-1 transcription factor subunit)
- G0S2 (G0/G1 switch 2)
- GADD45A (growth arrest and DNA damage inducible alpha)
- GLIPR1 (GLI pathogenesis related 1)
- HBEGF (heparin binding EGF like growth factor)
- HMGCS1 (3-hydroxy-3-methylglutaryl-CoA synthase 1)
- HMGCS2 (3-hydroxy-3-methylglutaryl-CoA synthase 2)
- HSPA8 (heat shock protein family A (Hsp70) member 8)
- IER3 (immediate early response 3)
- IL6ST (interleukin 6 cytokine family signal transducer)
- INSIG1 (insulin induced gene 1)
- KRT10 (keratin 10)
- LDLR (low density lipoprotein receptor)
- LOX (lysyl oxidase)
- MAGEA3 (MAGE family member A3)
- MAGEA6 (MAGE family member A6)
- MAP4K4 (mitogen-activated protein kinase kinase kinase kinase 4)
- MARCKS (myristoylated alanine rich protein kinase C substrate)
- ME1 (malic enzyme 1)
- MICAL2 (microtubule associated monooxygenase, calponin and LIM domain containing 2)
- MOK (MOK protein kinase)
- MSMO1 (methylsterol monooxygenase 1)
- MYBL1 (MYB proto-oncogene like 1)
- MYC (MYC proto-oncogene, bHLH transcription factor)
- NAV3 (neuron navigator 3)
- PDGFA (platelet derived growth factor subunit A)
- PDGFC (platelet derived growth factor C)
- PDLIM5 (PDZ and LIM domain 5)
- PDZK1IP1 (PDZK1 interacting protein 1)
- PHB1 (prohibitin 1)
- PHLDA2 (pleckstrin homology like domain family A member 2)
- POSTN (periostin)
- PSMD2 (proteasome 26S subunit ubiquitin receptor, non-ATPase 2)
- PTX3 (pentraxin 3)
- PYCR1 (pyrroline-5-carboxylate reductase 1)
- RRAS2 (RAS related 2)
- RRS1 (regulator of ribosome synthesis 1)
- SACS (sacsin molecular chaperone)
- SCD (stearoyl-CoA desaturase)
- SERPINE1 (serpin family E member 1)
- SFRP1 (secreted frizzled related protein 1)
- SLC26A2 (solute carrier family 26 member 2)
- SLC39A14 (solute carrier family 39 member 14)
- SMURF2 (SMAD specific E3 ubiquitin protein ligase 2)
- SOX9 (SRY-box transcription factor 9)
- TM4SF1 (transmembrane 4 L six family member 1)
- TMEM158 (transmembrane protein 158)
- TNC (tenascin C)
- TSPAN8 (tetraspanin 8)
- TUBA4A (tubulin alpha 4a)
- TUBB2A (tubulin beta 2A class IIa)
- UAP1 (UDP-N-acetylglucosamine pyrophosphorylase 1)
- VCL (vinculin)
- YWHAE (tyrosine 3-monooxygenase/tryptophan 5-monooxygenase activation protein epsilon)

Set: LJP005 HA1E 24H-WH-4-025-0.37
